# CRCGN016_MCF10A.WT.HP_24H:C24

Organism: Homo sapiens
Source: Harmonizome dataset Carcinogenome Chemical Perturbation Carcinogenicity Signatures
Set type: small molecule perturbation
Association: gene-small molecule perturbation associations by differential expression of gene following small molecule perturbation
Measurement: gene expression by L1000 assay

vorinostat 1.11 um perturbation at 24 h in MCF10A.WT.HP (Carcinogenome)

Increased expression (1000):
TMEM50A, S100A4, POLD4, PRCP, UBE2L6, PRAF2, VAT1, PTPN1, STXBP1, AGR2, FGFR4, GNAI2, FYN, PRSS23, WFS1, MLLT11, DYNLT3, TGFBR2, SYNGR3, CEMIP2, DHRS7, GLRX, PSME1, HIF1A, ABHD6,
DNAJB2, SEMA3B, NUCB2, ABLIM3, ANO10, NRCAM, NIT1, ST3GAL5, GAA, PIEZO2, FHL2, FOXO4, SLC2A6, MAN2B1, SGCE, HCFC1R1, TCFL5, ATP1B1, CARMIL1, ADRB2, INPP4B, MAPK3, IGF2BP2, NME7, P4HA2,
HSPB8, ARHGEF3, CAMK2N1, PEG10, TIMP2, TCIM, ID2, TMEM59, CDKN1C, SMPDL3A, CADM1, OXSR1, DHRS1, ARID5B, EHD2, GRK5, COL21A1, DYRK3, DOK7, MOSPD3, TUBB2B, BNIP3L, GNB5, MVP, DNAJB1,
SPTSSA, STUB1, CDIPT, DKK3, SLC35A1, DUSP14, MEGF8, NIPSNAP1, SNAP25, CSTPP1, CDK5, IRS1, CCDC6, SFXN3, STMN2, RABAC1, MARK4, FAT1, L1CAM, RBBP9, CALCOCO1, GRN, S100A14, ALDOC, RRAS,
HSD17B10, TRAK2, FLRT3, PLCB3, LANCL1, TPPP3, CDA, CRYZ, SEMA3G, CD47, PDK4, GOLGB1, SLC16A2, PIK3C2B, BTG1, SH3BGRL3, CDPF1, MYH9, SVEP1, WDTC1, DECR1, WASHC5, ASAP3, SPATA2L, ARHGAP29,
TCEA2, SRP14, FNBP1L, FAM117A, RNF103, HS2ST1, SH3BP5, STN1, SERPINE1, RTN2, ADGRE5, SERF2, BACE2, CTNNBIP1, BMPR2, FKBP1B, PDCD4, IFT81, RTL8C, ALDH3A2, FAT4, SETBP1, DDA1, PID1, PINK1,
PBXIP1, STX1A, EPHB2, SARAF, TPM1, SLC19A3, CSF1R, HOMER2, TMEM40, GDAP1, TSPAN15, APOB, REPS2, KIF3C, ZC4H2, UBTD1, ARL17B, AGBL5, PLA2G15, LMBRD1, MUC13, ANKZF1, DDR1, ACKR3, TMUB2,
HSF2BP, CPQ, DUSP10, EDIL3, GABARAPL2, IFT57, INSIG2, SULT1A2, CLDN5, CHST15, NDRG3, CLDND1, DGKA, CRYZL1, CAV2, RHOB, LTA4H, KLHL9, DUSP4, MTMR11, GASK1B, RAP2A, PYCARD, DFFA, FBXO2,
PORCN, CTSF, AMOTL2, TSPAN31, VAMP3, RNF11, SCRN3, KCNK3, DBN1, SYNDIG1, WDR11, MMD, BBS1, AOX1, SCGB1A1, GHR, CLDN18, ACBD4, VPS8, FILIP1L, RTN3, LPIN1, KATNIP, EPAS1, GALT,
ELOVL4, MFGE8, TAGLN3, BAD, KIAA0040, ITGAV, METRN, CALCA, LRP10, LMTK1, LGMN, IL1R1, RALA, MACF1, GRINA, TRIM62, MBNL2, GRM3, DENND5B, OSMR, SHC1, MYL9, TSHZ2, RAB8B, SNCG,
IGF2R, SDC3, ST6GAL1, PPP4C, AGER, WDR44, PDE6D, CALCRL, DHCR24, PABPC1, DHRS2, AKT2, PKNOX2, TANC2, PNPLA3, STX5, SYP, SH3PXD2A, FMNL3, SERTAD3, CSRP1, SHARPIN, ABHD4, PPP2R5B, HSPA12A,
NECTIN3, GIPC1, FGG, VILL, SERPINB7, PSENEN, RBKS, ETNK2, MAPRE3, OSBPL10, CD101, PROS1, TFF2, WIPI1, CLSTN2, FLRT2, EIF3L, PRRG1, BSDC1, PAPSS1, MCC, KIFAP3, SKIC2, ELOB, SNAI2,
GET1, ITPR3, TRPC1, NXPE3, RBP4, MUL1, HEG1, ESYT1, KIF5C, DGAT1, ORMDL2, LRRC49, MYH10, GLT8D2, MAPK7, APBB1, ROBO1, SPINT1, DENND2D, JAM3, TUBG2, PIK3R3, EFHC1, THBS1, CRBN,
BRINP1, SPOCK3, IL1B, GPC3, TAF13, PHF21A, FAM131B, CSDC2, NPY1R, RASL11B, TMEM184B, NEDD9, GDPD5, MAF, YPEL5, MMP24OS, MAPKAPK2, TGFB2, BEX2, SLC1A1, PALM2AKAP2, FBXL2, PTBP2, GNG3, TIPARP,
PTK2B, GNAI1, RHOC, CDR2L, TRIM23, FSTL3, ABCB6, VGLL3, BLVRA, DOCK1, SYN3, TNFRSF21, TMEM45A, LPCAT1, AKR1C3, TBX2, SOX11, SMIM29, TM4SF20, MAP4, CLIP3, SYNPO, BCAR3, KDM6B, ADAMTS8,
TMPRSS15, BBS10, SLCO2A1, BEST1, EID1, LTBP4, ZNF780A, TWF2, NCK1, CAV1, NYNRIN, PMP22, PRDM12, TSC22D3, ANXA4, DLGAP4, SPAG16, EXOC2, ATOSB, PITPNM1, SPTBN1, ATP5IF1, CYB5R3, RAB17, ASCL1,
OS9, MAT2A, ROM1, SLC67A1, ATP6V1G2, CLDN10, SEMA4F, TM7SF2, RFX5, ELL3, CD55, ACAA1, EFCAB14, MAST3, JCAD, RAB26, AOC3, MINPP1, OSBPL2, ARL14, CCN5, MFF, RAB5B, IGF1R, EGR3,
RALYL, LRRC42, ROGDI, ERI3, PTPRU, HS1BP3, OSBPL9, ADAM15, AHNAK2, PYGL, IL11RA, ZNF155, RUNDC3A, SNN, ATP2C1, TMEM135, ADGRG1, RAP1GAP, ANXA9, RHOG, NEFL, PSG7, SCGN, ATP6V0A1, SIK2,
COPB2, ARL3, CDK5R2, STUM, CHMP1B, CHORDC1, DIXDC1, AKR1A1, DSTN, SH3BP4, LILRA3, CAMLG, SATB1, ZDHHC3, NPC1, PIGN, GSTM3, STAT1, RB1CC1, FCHO1, SYT13, FBXL7, TTLL7, NDRG1, GDF11,
FGF9, LGI2, MYC, ARMC9, FRMD4B, RASAL1, FGFR1, PTPN14, PDZD7, MTSS1, MMAB, PCDH12, NQO2, DLX4, OSR2, UTRN, LDOC1, GDE1, CDK18, BBS7, SLC5A1, TMEM80, GNAZ, TOP6BL, GTF3C1,
KRT2, NR0B2, APOA4, GPR153, KRT3, TNNT1, GSTA1, RAB4B, CHGA, IDS, GSTA3, EPB41L2, RUNX1, CREB3L2, PPP4R4, YIPF1, TPGS2, MXD4, MEOX2, MMP2, FAM114A1, IFT70A, FAXDC2, TSPYL4, CDC50B,
SARM1, CRIP2, UST, DNAJC6, MGST3, JUN, CORO1A, CUTA, ABCG1, NFASC, OCEL1, SSBP2, RAI2, OLFML2A, HDAC5, NEFM, STX7, WBP1L, FRMPD1, CETN2, GPR137B, TGFBR1, MXRA5, ERC2, DNAJC4,
BPHL, SEMA3A, PLA2G2A, EMP1, DRAP1, PLPP1, MATN3, INO80B, SUMO1, ADGRG2, TTLL1, PLPPR2, FXYD7, MATN2, CRMP1, PPFIA3, FAH, DAAM1, SKIC3, ZMYM5, MFSD1, SOX3, HCN2, TBC1D16, PLCB1,
ZKSCAN1, TIMP4, TRIM16, ZNF365, PCYT1A, TGFA, PFKFB3, CPTP, RECK, INTS3, VASH1, AACS, EIF4A2, NRIP1, LIN7B, WDR19, ARMCX4, SCD, CHD4, PBX1, DCX, RING1, GDI1, CBX4, ABCA7,
RAB3A, GULP1, RNF128, SEZ6L2, TLR4, CEPT1, CHST1, BCAS4, PSG9, FIG4, SLCO3A1, ROBO3, SEPTIN10, GABRB3, IFT54, RAB30, FOXJ3, AMPD2, NOPCHAP1, TMEM100, TMEM35A, RAB3B, TJP1, KLHL4, PM20D1,
ATP6AP2, SPSB1, GABARAPL1, ETS1, WSB1, IFNGR1, PLXNB3, TSPAN13, RAB31, BPNT2, FN1, ZNF480, SFRP5, TXNRD1, STX12, EPN2, ZMYM2, HHIPL2, SLC16A4, FLRT1, TCTN1, SLC24A3, DALRD3, EBF2, LAMP2,
EFNA3, DOK4, MINDY1, SST, SOX12, NMNAT2, EIF2AK3, EYA1, SLC6A9, GPSM3, WASF3, SCYL2, RIMS3, NEDD4L, NDNF, PSG3, YWHAZ, NME3, PTPRK, PAQR4, CD24, PLEKHA2, IL33, PCYOX1, DPYSL2,
SIRT2, SFTPA2, ACTL6B, EPM2AIP1, BLTP1, TUBB4A, CHRDL1, ADRA2A, EIF4G3, GNS, ABCC3, CTSA, PSG4, SPG11, PLAAT4, POC1B-GALNT4, HSPB1, SPATA7, PHKG2, PLSCR4, CTIF, MAP1LC3C, CYP2C18, PDLIM1, TAC1,
IP6K2, VPS13B, NECAB3, LILRA1, RAB6B, PCNP, SSR3, YIPF3, BBS9, CARD10, COPA, CRELD1, LZTFL1, INPPL1, MYCBP2, FANCF, UBE2V1, CD3D, NKAIN1, F3, SMARCC2, LGR4, INF2, IFT52, SCPEP1,
ZNHIT1, EFNB1, DCTN1, ATP2B4, CACNB3, SEMA6D, PXDN, CHMP2B, SLC35E2B, GPR39, LIG4, SEPTIN2, ASPH, MFAP2, SULT4A1, TAGLN2, LMAN1, ADIRF, C4BPA, MAG, NPTX1, RNF167, LRRC1, DUSP6, ADGRL1,
POLI, BACH2, CLEC16A, LMX1B, KIAA0930, GM2A, WNT5A, SEMA3C, KCTD20, TRO, EXTL2, IQSEC3, NDST1, BCORL1, OSBPL7, KDELR1, RNF122, EAPP, AGTR1, SNAP23, ACOT8, PFKFB4, COL14A1, DMBT1, KDM5B,
FAM110A, CBR1, LEPROTL1, MMP25, ADAMTS9, CASKIN2, PNRC1, CALCOCO2, HADHA, ATP7B, EIF2D, DOCK9, WLS, KHDRBS2, RGS11, NIPAL2, LOC107985101, LCK, CUX1, ITGA1, SENP7, TMEM134, AAMDC, STC1, ARHGEF40,
ASAH1, ZBED2, HECTD3, NPY5R, EGLN3, SLC9A1, MYF5, TMED7, LGALS1, PSG2, PRKCZ, VASH2, MBD5, MAPK8IP2, TBPL1, LCMT1, ACP3, BCKDK, PTTG1IP, FSCN1, PLS1, HRH3, ZMAT4, AGPAT1, INKA2,
FNDC4, PCBP3, PABPC3, C1RL, AHCYL2, LDB2, PRDX5, SYT17, SLC34A2, SPAG4, VPS39, CAP1, PSMD2, NPAS2, CALB1, PACS1, VIPR1, AGPAT4, DZIP3, SMARCA1, ZNF721, KLRC1, CLTC, SALL2, PSG6,
CYP17A1, ABCD3, SUPT3H, NISCH, SLC6A3, SERPINA5, CA6, KLF10, ABCC8, ZNF385D, PGRMC2, SPI1, MELTF, ADH1B, ABCC1, ZNF286A, SMPD3, EEIG1, PREPL, CIDEC, FOSL2, CHRNA9, ELMO1, BEAN1, RNLS,
EEF1A2, N4BP3, TNFRSF1A, BDKRB2, ANGPT1, NHERF1, SNX24, AHNAK, ALDH1A1, MARCHF2, NPDC1, HPSE, KIAA0513, ARF3, COL2A1, GZMM, ERCC4, CASZ1, GC, DDHD2, NAIP, CCL20, DENND2A, PNMA2, ZMAT5,
SYT1, CLSTN3, PDGFD, RASL12, UBL5, MACO1, EHBP1, MAPRE2, ALS2CL, APLP1, ERBB2, PALM, AFF4, TMEM132A, GCNT3, CYP4F12, PAMR1, TGM3, TBC1D22A, ST8SIA4, PHKB, TPD52L1, INSM1, RNFT1-DT, ACSF2,
DCBLD2, ATG2A, BET1L, PRR14, CTSE, JAG1, MYBPH, GRPR, BOLA2B, DPYSL3, NBEAL2, HSPG2, NAA80, EZR, FPGT, ZNG1A, CACNA2D2, CYB5R1, MKNK1, TNNI3, MEIS1, ZFHX3, LCT, MRPL33, SECTM1,
RARA, SEMA6A, RNF24, OSBPL1A, HIVEP3, LAPTM4A, IFI6, KIF1A, PI4K2A, ETS2, CNKSR3, AP1S1, ZNF277, EFNA1, AOPEP, R3HCC1L, CEND1, ARHGEF18, LOC102724428, CNN3, ATP1B3, TRPC6, PTMS, COL17A1, DMTF1,
TNKS, STON1, SNED1, ACLY, ADAM28, ASS1, AKR1C1, PCDHA9, DKK2, KLF12, SYF2, VPS35, MOB3B, RETREG2, EPPK1, OLFML1, CASP7, FAM8A1, GSK3B, CACNA1A, NTRK1, MNT, AGAP1, OTUB2, KIDINS220

Decreased expression (825):
ADI1, KIF14, KIF4A, DCK, CCNB2, UBE2C, CDC20, PLK1, NUP85, KIF20A, CCNA2, NCAPH, TTK, SPAG7, CDC45, PCNA, CDK1, GDF15, SUV39H1, KEAP1, CDCA8, TOP2A, POLE2, CD320, FOXM1,
BIRC5, ASPM, HJURP, DLGAP5, TROAP, KIF11, CENPA, SHCBP1, AURKA, HMMR, MSRA, SPAG5, MYBL2, MAD2L1, NCAPG2, ATF5, EXO1, RACGAP1, KIF18B, DEPDC1, PARP2, FANCI, LBR, FEN1, AURKB,
CBR3, CCNB1, LMNB1, SPC25, PBK, PSRC1, PCBD1, KIF18A, TACC3, CEP55, NDC80, ERCC6L, PSMG1, CDCA3, EZH2, YKT6, NCAPD2, SLC5A6, KIF15, CDC6, STIL, PCCB, BCL7B, TRIP13, TUBB6,
PRPF4, MKI67, MCM10, VRK1, ASF1B, FBXO5, DBF4, TPX2, DNAJC9, RAD51AP1, KIF23, CENPN, KIFC1, NEK2, HAT1, CHEK1, NUSAP1, MCM3, ZWINT, TIPIN, SPDL1, GINS2, ECT2, CENPE, STMN1,
DERA, BORA, GTSE1, OIP5, AHSA1, C1QBP, NCAPG, DNMT1, NEIL3, PLP2, PRC1, POLE3, PARPBP, SKA1, CCNF, BRCA1, FIRRM, GMNN, DTL, EXOSC8, GINS1, MRPS2, ACOT2, ORC6, UBR7,
RFC2, TLCD3A, NAT10, DSN1, CHAF1B, MCM7, HMGB2, CDKN3, TMPO, SMC4, POLA2, MCM5, TK1, PLK4, RRM2, POLK, NUDT15, RCC1L, TCERG1, DONSON, MELK, RBL1, EXOSC9, PIMREG, DNM1L,
GINS3, DNA2, RFC3, MRPL58, RFC5, ASCC3, GALE, TEX30, NUP54, CDT1, YEATS4, NSD2, RPIA, CENPU, POLE, HERC6, CKAP2, RAB33B, TIMELESS, CKS1B, LSM6, C2CD5, TAF5, ATAD2, E2F8,
WDHD1, CDC7, MCM9, FABP5, NLRP4, CDC25C, DEK, CENPI, USP1, MORC3, VBP1, LRIG1, DTYMK, TOMM34, CHAF1A, GEMIN4, POLR1G, MIS18A, SLC35F2, PPIE, GAR1, CTCF, CASC3, TDP1, BID,
AUNIP, MRPS7, FXN, MAK16, DDX11, CENPC, NUDT1, POLD1, CENPM, DNAJC2, GALP, MRPL35, CENPF, BLM, RAD51, ARHGAP11A, NIP7, INTS7, TEX10, LANCL2, HOXA5, TRIM28, GARRE1, H2AX, ACOD1,
RMI1, UBE2S, MCRS1, HMGN2, PSMB8, TMEM11, KIF20B, SNUPN, LAGE3, DKC1, KAT5, SPRR3, PFAS, POLR2D, CKS2, BUB1, RBM14-RBM4, NDC1, THUMPD2, ZWILCH, CCDC86, TCOF1, FAIM, PSMC3IP, MYO19,
JADE2, SPOUT1, HSPA8, GLOD4, BRIX1, PAXIP1, TEAD4, SMC5, MPHOSPH9, ANP32B, HERC5, RRM1, MCM6, POMK, CLN6, MRM3, SNRPB, TPK1, EIF5, FKBP11, CSTF2, DDB2, DDX10, TIMM9, TACO1,
PTTG1, RYR1, DNTTIP2, PDSS1, WDR43, DSCC1, EMC6, ANAPC10, PHF2, NANS, NOP16, MCUR1, HNRNPAB, CTSK, CDC25A, MTPAP, ARID4B, YRDC, HNRNPM, ELAC2, TIMM44, COQ6, SUMF2, ARHGAP19, RABEPK,
EMC8, SFXN1, FASTKD5, ASPSCR1, BDH1, TRMT5, CIRBP, NOP2, RIOX1, CCT4, PLEKHJ1, TBC1D10C, ERAL1, RFWD3, GTPBP8, DHFR, VDAC3, CTPS1, NOL8, ARAF, ABCE1, NOL11, PLOD3, MEPCE, GEMIN6,
HDHD3, CDCA4, TTC31, MRPS16, ITGB3BP, PUF60, RBM23, UTP25, FANCA, ANP32E, NUP62, RBM28, AFG3L2, LSM5, RCC1, GCFC2, SMAGP, MAT2B, STAG2, PMF1-BGLAP, AEN, RAD54L, CEP76, NFKB1, CYREN,
KNTC1, TBC1D1, COX10, NUP155, NUP107, H2AZ1, APOBEC3A_B, RFC4, NDUFB2, IMP4, TLK2, RIOK2, MRTO4, KAT7, BUB1B, URGCP, THOP1, PSMC1, TMED1, AIFM1, NELFB, HAUS7, PSMD8, HOXA1, KRT14,
KRT5, CENPS-CORT, CCDC59, HELLS, SNRPA1, MRPL12, CCDC15, SFMBT1, DDX39A, CENPQ, IPO4, ENOSF1, COPS7A, HMGB1, MRPL39, KANSL2, MTHFD1, COIL, DCLRE1A, G3BP1, TNIP2, TP53, RAN, TFB2M, NOP14,
SYNE2, TRAIP, SF3B3, TRMO, RPA3, ZNF107, ZBED1, COQ2, AK8, TXLNA, F8A2, DEAF1, GMPPB, RAD23B, TYMS, UPF3B, CDK5RAP2, ZC3H4, ITGAE, MRPL9, DDRGK1, HAUS3, COQ3, SAE1, PMPCA,
SBNO1, ABT1, USP18, RNASE7, RGS4, ZNF473, RPP25, EIF2S1, S100A8, FANCC, TAF1A, AXIN1, ARFGAP2, RPAP3, METTL1, HOXA10, RPP30, MRGBP, PCLAF, CASP3, TRAF1, NFKBIB, PSMC6, SMN2, CUTC,
DCPS, PUM3, MRM2, AHCTF1, NDUFS3, PSMB6, COPS3, ERH, PPP1R8, UCHL5, QTRT2, SMYD5, KDM7A, PTS, CEP192, KIF22, ST20-MTHFS, TUBG1, PAK1IP1, PREB, CLPB, WDR82, NUP37, CDC23, BUD23,
KIF2C, AKAP8, SLF2, FIP1L1, SPARCL1, HROB, DHX30, POMZP3, TMEM33, CEBPG, POLR3K, NSUN3, NCAPD3, PMCH, CLPX, SLBP, REXO4, MRPS17, RAD54B, ARMCX5, SDAD1, HOXB7, SARS2, CSE1L, UBA2,
CHEK2, CEP135, CCT7, PTPN3, DCXR, NLRP2B, DCP2, NOP56, FASN, CD58, SPRY2, CLOCK, ERAP2, USP39, ZNF83, HSPD1, PDF, XPO4, SYK, ACTL6A, EMG1, ATRIP, CBX5, TARBP2, NEMP1,
DDX54, DCTD, SMARCD2, RAD51C, NAE1, VTI1B, HSP90AA1, NUCKS1, INTS14, HSPH1, FPGS, PSMD5, SUPT16H, GTPBP6, THAP11, REEP4, MOGAT1, CYCS, EIF4H, CCT2, TUBGCP3, SEH1L, UMPS, LYSET, RANGAP1,
TFAM, NOL9, IARS1, TPD52L2, DDX28, USP19, TUBGCP4, YARS2, MRPL17, CCT5, CETN3, RBM22, DUS1L, MCM4, DHX38, KPNA2, WRAP73, CNPY3, HEATR1, TUBB4B, RBM38, KRI1, SNRPF, SYNCRIP, HNRNPA2B1,
PRPF8, TTF1, E2F1, CHTOP, SMPD4, PTBP1, FBXO34, URB2, HMBS, TMEM268, MACROD1, HNRNPF, PUS1, ODF2, KRT13, GPN1, RXYLT1, BARD1, OAS1, PSMC4, TMEM109, POLDIP2, SLC39A1, NSMAF, PPIF,
FUS, TBCE, AGK, PARP1, TRMT2A, METTL4, NUP43, PPM1G, BAZ1B, HEATR3, MAGOHB, DDX56, XPO1, THG1L, CLUH, SOAT2, PSMA3, ATAD2B, MRPL23, PTCD1, LOC102724594, ZNF692, POLA1, THAP1, AGMAT,
CHI3L1, TSR1, NPM3, NAA15, BOLA1, YJU2, PHF11, PRPS2, EIF4E, POP7, DAZAP1, MLYCD, VPS4A, PDCL, TJP2, UQCRC1, CHUK, DPM2, ZCCHC10, FOSL1, ERCC3, ZNF551, KLHL36, MGA, TIMCC,
CNOT7, CTDNEP1, RNPS1, LINS1, MRPL15, FAM149A, HAUS4, DEF8, ESPL1, GOLT1B, SUZ12, IRX4, CCL18, LIPT1, SDF2L1, ZNF384, CCL8, FANCG, MAPKAP1, NDUFC1, CAAP1, ATAD3A, ZNF273, SNW1, REPIN1,
CNTRL, LOC102724023, RAB27A, CCNE1, RABL6, ZNF813, ARL6IP1, UNG, WRAP53, ABITRAM, SEPHS1, GOSR1, COL3A1, WDR62, ITPA, NUBP2, RPAIN, ASXL2, CDC25B, OAS2, GPN3, PTER, SRRD, PRRG4, RABIF,
TBK1, ENTPD5, SMCHD1, SF3A3, TMEM97, PROSER1, SNRNP40, SLC17A9, RUFY1, SORBS3, POLR1A, NOC3L, NOTCH1, AP5S1, MTX2, STAP2, HIRIP3, TAF5L, LSM2, KRR1, ENOX2, PILRB, MRPS18B, IFRD2, PA2G4,
EBNA1BP2, RBM34, CASQ1, MDC1, BNIP1, SCCPDH, EIF3B, ZNF106, NUP205, SLC1A3, SLC35B1, DLST, PPFIBP2, NOC4L, BAG2, MRPL37, INTS15, TOR3A, ENTR1, MAPK1IP1L, SLIRP, SRSF3, SLC37A4, FN3KRP, UTP18,
TMEM38B, PSMD7, MSH2, PPP3CC, ADRM1, TIMM10, BMS1, RPRD2, BRD9, NLE1, RRP9, MIS12, CKAP5, GRPEL1, LSM12, PTGES3, CCT6A, ARPC5L, FAF1, SEC61B, MOK, WDR18, CENPO, RBM10, SSNA1,
TNPO3, GGCT, CMC2, ING3, MTHFD2, PPIH, SRPRB, LARP7, MTG1, TRAP1, DCAF7, TRAPPC2L, PRPF19, CCL13, MTCH2, NRF1, TDRD7, NUP62CL, FAM111A, KPNA3, PPID, WSB2, ZPR1, ZC3H14, ZNF146,
OSGEP, LAS1L, CASP8AP2, INTS5, SMG9, TRAF3, HSPA4L, FAM20B, TIMM23, RRP15, HUS1, S100A2, CLPP, SNRPC, NMI, CHERP, ZBTB39, SLC25A2, TNPO1, SRMS, POM121C, UBAC1, PPP1R12A, SLC2A8, CACYBP
